Compound: hydrastine hydrochloride
Species: Homo sapiens
Database: DSigDB
Evidence: expression signature from Connectivity Map microarrays

Down in HL60 cells (1):
ACTL6A

Down in PC3 cells (1):
- APP (amyloid beta precursor protein)
